Busulfan-9 mg/kg in Corn Oil-Rat-Bone marrow-1d
Rattus norvegicus, Enrichr library DrugMatrix

Set type: genes differentially expressed in rat or human cells and tissues after a compound
Resource: https://ntp.niehs.nih.gov/drugmatrix/

Up-regulated or higher (322):
Acta2, Acyp1, Adgre5, Adra1b, Akr1a1, Aldoc, Alox15, Alox5ap, Amfr, Anapc11, Araf, Arhgap8, Arhgdib, Arl4a, Arpc1a, Arpc1b, Asic3, Atg101, Atp1a3, Atp5f1d, Atp5mf, Atp5pb, Atp5po, Atp6v1c1, Bach1,
Bap1, Bcas2, Bloc1s2, Bnip3l, Brd2, Bsdc1, Bzw1, C1qa, C1qb, C5ar1, Ca2, Cacybp, Canx, Capn15, Capn9, Carhsp1, Ccna2, Ccng1, Ccr5, Cct2, Cd320, Cd36, Cd48, Cd63, Cdc25b,
Cdc42, Cdkn3, Cdr2, Ciao2a, Cks2, Clk2, Clybl, Cma1, Cmpk1, Cmpk2, Cmtm7, Cndp1, Coa5, Col10a1, Col9a2, Coq3, Coro1b, Cotl1, Cox7a2l, Cpa3, Creg1, Ctse, Ctsh, Ctss, Cyb5a,
Cycs, Cyp2c22, Dapk1, Dazap1, Ddx27, Deaf1, Degs1, Dek, Dhrs1, Dohh, Dstn, Dusp2, Dynll1, Echdc2, Eef1b2, Eef1e1, Eef1g, Efnb3, Eif2ak1, Eif3g, Eif3h, Eif4e2, Eif4g2, Emb, Emc6,
Etfb, Ethe1, Ewsr1, Fam111a, Fam89b, Farsb, Fbl, Fcf1, Fech, Fmnl1, Fzd5, Gabarap, Gatad2b, Gch1, Gclm, Gda, Ghdc, Grn, Gss, Gsta2, Gypc, H2az2, Hal, Hemgn, Hirip3,
Hmbs, Hmgb1, Hmgb2, Hmox1, Hnrnpf, Hypk, Ibsp, Idh3g, Ikzf5, Inpp5f, Iqgap3, Isca1, Isca2, Isy1, Itgb2, Katnbl1, Kcna2, Khk, Kmt2b, Lamtor1, Lamtor2, Lbr, Ldha, Lgals1, Limd2,
LOC100912041, LOC366772, LOC498277, Lrba, Lrg1, Lsm8, Lsp1, Lyz2, Manf, Map2k5, Map3k12, Mapre1, Mdc1, Mgat3, Mki67, Mob1a, Mob2, Morc3, Mov10, Mpp1, Mrpl18, Mrps11, Mrps18b, Mrps35, Mrps5,
Msrb1, Mxd3, Myo1g, Nap1l4, Ndufb10, Ndufb8, Ndufs7, Nedd4, Nipsnap1, Nop10, Npm1, Nsa2, Nudc, Nudt4, Nxt1, Or7a38e, Orm1, Oxa1l, P2rx2, Padi3, Papolb, Papss1, Pcmtd2, Pcna, Pcsk7,
Pdcd6ip, Pfkl, Pglyrp1, Phospho1, Pilrb2l2, Pip5k1c, Pkd2, Pklr, Plac8, Plcl2, Pnrc2, Polr2c, Ppm1a, Ppp1ca, Ppp1cc, Ppp2r1b, Prdx1, Prdx2, Prelid1, Prf1, Prpsap2, Psma1, Psma2, Psma5, Psmb2,
Psmb3, Psmb4, Psmb9, Psmc1, Psmd6, Psme1, Pttg1ip, Pycard, Rab11b, Rai14, Raly, Ran, Rapsn, Rbm3, RGD1561181, Rgr, Rhoc, Rhog, Rmnd5a, Rnase3, Rnf10, Rnf5, Rpl10a, Rpl21, Rpl29,
Rpl32, Rpl35a, Rpl39, Rps10, Rps17, Rps20, Rps3a, Rps5, Rps7-ps20, Rpsa, Rraga, Rrm1, Rrp7a, RT1-Da, RT1-DMb, S100b, Sap18, Scoc, Sdhb, Serpina3m, Serpini2, Sert1, Setd1a, Slc14a1, Slc25a3,
Slc25a52, Slc6a18, Slc7a7, Slk, Slpi, Smad5, Smco4, Smox, Snrnp200, Snrpa, Snx3, Srgn, Srsf11, Ssb, Stat2, Stmp1, Stx1b, Sub1, Tacc3, Taldo1, Tgfbr1, Thpol1, Tmbim6, Tmcc2, Tnfsf12,
Tpm4, Tpsb2, Tpt1, Trak2, Trappc1, Trim28, Trir, Tspan8, Tubb5, Ubqln4, Ucp2, Uqcrc2, Uqcrh, Urah, Vps29, Vps51, Wdr45, Ybx1, Ypel3, Ywhag, Zfx, Zranb3

Down-regulated or lower (278):
Mrfap1, Nlgn2, Ppp1r9b, Ciao2b, Prr13, Clns1a, Tuba1b, Capn7, Kcnn4, Macroh2a1, Nup210, Wdr1, Cavin2, Nup93, Lcp1, Nfe2, Cxxc5, Sdcbp, Ankrd13c, Atp6v1a, Tbce, Rbm39, Myh9, Dnajc9, Nme2,
F5, Msl1, Rps6, Col1a1, Gusb, Nkg7, Pecr, Hmga2, Usp33, Rab11a, Mogs, Rbpms2, Pdia3, Cdc50a, Haus4, Arl6ip5, Dusp7, Icam2, Pmpca, Vdac2, Tmed7, Selenof, Ap1s2, Zup1, Ankrd10,
Urod, Cggbp1, Kel, Arl5c, Tsc22d4, Klc1, Glod5, Mgst1, Slc30a9, Popdc2, Tpm2, Pgam1, Furin, Skap2, Thada, Arrb2, Ip6k1, Rac1, Wipf1, Rbis, Sod2, Zfp36l2, Sgta, Vdac3, Snx5,
Ybx3, Snrnp27, Tagln2, Rps15, Mtarc2, Tcp1, Ndufa5, Ddx50, Eif5b-ps1, Emc10, Bpgm, Tmpo, Flna, Mmp2, Rbm10, Mrpl28, Mmp9, Ap2m1, Vwf, Nomo1, Smap2, Sf3b2, LOC690109, Ubl3, Cops4,
Actl6a, Dync1i2, Swi5, Mknk1, Clk4, Lcn2, B3GNT1, Ube2j2, Tmem14c, Msl2, Cd37, Ostf1, Fgl2, Etnk1, Npy, Sec11a, Rere, Zfc3h1, Use1, Dnmt1, Sparc, Sf3b3, Uhrf2, Tfrc, Racgap1,
RGD1564906, Churc1, Otud4, Pdlim1, Ceacam1, Tmem50a, S100a4, Rpl23, Atp6ap2, Spcs3, Brox, Usp32, Sypl1, Srrm2, Diaph1, Tnc, Stk10, Stt3b, Psmc2, Rnpep, Mthfd2, Fgf9, Pitpnb, Chchd3, Akt1,
Cdk1, Uso1, Arhgef3, Ube2b, Ppp1cb, Pcbp1, Serf2, Hrg, Nfe2l2, Sfpq, Septin5, Ifngr1, Inhbe, Tubb4b, Pan3, Pgk1, Tnfsf13, Phb2, Cenpt, Dot1l, Fbxw5, Rack1, Ptpn6, Copb2, Pts,
Auh, Nup107, Ncapd2, Gmfg, Ndel1, Rbm8a, Ywhah, Nedd8, Cnot10, Myo9b, Tln1, Gripap1, Xpo7, Sh3bgrl3, Gstp1, Igfbp5, Hspa8, Cfl1, Cbln2, Top1, Uba2, Fhl1, Fcnb, Lsm14a, Gnb1,
Mta2, Tmed9, Xpo1, Akap17a, Fcna, Ahcy, Lig4, Cdipt, Atp2b1, Derl1, Hnrnpm, Sptbn1, Alad, Rb1, Anxa1, Lsm5, Hopx, Casp2, Syvn1, Cnot9, Mier1, Abcb6, Babam2, Stmn1, Acsl4,
Serbp1, Rps8, Tyrobp, Adora3, Ptpn11, Zfand6, Vim, Hnrnpk, Ttyh3, Minpp1, Atp5mc3, Ldhal1, Arap1, Fen1, St3gal5, Mmp14, Secisbp2l, Rmi1, Incenp, Anp32e, Glul, Eif5, Prph, Prps1, Snw1,
Rbbp7, Cr1l, Txn1, Tspan3, Abtb1, Prg2, Osbpl9, Hipk1, Ypel4, HIAT1, Rab6a, Trappc13, Hmgn3, Tardbp, Hspa5, Alas2, Wdr13, S100a9, Slc38a2, Pacc1, Rasa3, Ddx54, Tacr1, Cnppd1, Fcgrt,
Rpl6, Txnip, Sptlc1
